Gene set: Clopidogrel_HS-578T
Species: Homo sapiens
Database: Harmonizome dataset Tahoe Therapeutics Tahoe 100M Perturbation Atlas
Description: Clopidogrel perturbation in HS-578T cell line (Tahoe Therapeutics)
Set type: drug perturbation
Association: gene-drug perturbation associations by differential expression of gene following drug perturbation
Measurement: gene expression by RNA-seq

Increased expression (100):
- MT2A (metallothionein 2A)
- TRIO (trio Rho guanine nucleotide exchange factor)
- HSPA5 (heat shock protein family A (Hsp70) member 5)
- SPAG9 (sperm associated antigen 9)
- SOD2 (superoxide dismutase 2)
- LDHA (lactate dehydrogenase A)
- ATP13A3 (ATPase 13A3)
- CADM1 (cell adhesion molecule 1)
- ZNF292 (zinc finger protein 292)
- NPM1 (nucleophosmin 1)
- RASA2 (RAS p21 protein activator 2)
- HSP90AB1 (heat shock protein 90 alpha family class B member 1)
- CAMTA1 (calmodulin binding transcription activator 1)
- MYH9 (myosin heavy chain 9)
- YBX1 (Y-box binding protein 1)
- GNAI3 (G protein subunit alpha i3)
- OGA (O-GlcNAcase)
- MRTFA (myocardin related transcription factor A)
- HSP90B1 (heat shock protein 90 beta family member 1)
- PJA2 (praja ring finger ubiquitin ligase 2)
- RLF (RLF zinc finger)
- ELL2 (elongation factor for RNA polymerase II 2)
- RPS8 (ribosomal protein S8)
- SQLE (squalene epoxidase)
- FNDC3B (fibronectin type III domain containing 3B)
- PABPC1 (poly(A) binding protein cytoplasmic 1)
- RPS12 (ribosomal protein S12)
- SMAD3 (SMAD family member 3)
- ZFAND3 (zinc finger AN1-type containing 3)
- MT1X (metallothionein 1X)
- UBR5 (ubiquitin protein ligase E3 component n-recognin 5)
- RPS3 (ribosomal protein S3)
- ANXA2 (annexin A2)
- RAD21 (RAD21 cohesin complex component)
- FMNL2 (formin like 2)
- ARRDC3 (arrestin domain containing 3)
- NAP1L1 (nucleosome assembly protein 1 like 1)
- DLG1 (discs large MAGUK scaffold protein 1)
- TNIP1 (TNFAIP3 interacting protein 1)
- KMT2E (lysine methyltransferase 2E (inactive))
- PPP2R2A (protein phosphatase 2 regulatory subunit Balpha)
- BNIP3L (BCL2 interacting protein 3 like)
- CXCL8 (C-X-C motif chemokine ligand 8)
- TFG (trafficking from ER to golgi regulator)
- ITGB1 (integrin subunit beta 1)
- EIF1 (eukaryotic translation initiation factor 1)
- GOLGA4 (golgin A4)
- ADAM17 (ADAM metallopeptidase domain 17)
- WSB1 (WD repeat and SOCS box containing 1)
- RPL7 (ribosomal protein L7)
- CAVIN1 (caveolae associated protein 1)
- RABGEF1 (RAB guanine nucleotide exchange factor 1)
- CLINT1 (clathrin interactor 1)
- ARL6IP1 (ARL6 interacting reticulophagy regulator 1)
- RPL26 (ribosomal protein L26)
- BHLHE40 (basic helix-loop-helix family member e40)
- KDM3A (lysine demethylase 3A)
- RIPK2 (receptor interacting serine/threonine kinase 2)
- SLC39A14 (solute carrier family 39 member 14)
- UBA6 (ubiquitin like modifier activating enzyme 6)
- BIRC6 (baculoviral IAP repeat containing 6)
- TNFRSF10B (TNF receptor superfamily member 10b)
- USP3 (ubiquitin specific peptidase 3)
- RPL12 (ribosomal protein L12)
- HIPK2 (homeodomain interacting protein kinase 2)
- NAMPT (nicotinamide phosphoribosyltransferase)
- RACK1 (receptor for activated C kinase 1)
- TOP2A (DNA topoisomerase II alpha)
- TM4SF1 (transmembrane 4 L six family member 1)
- PTK2 (protein tyrosine kinase 2)
- RBPJ (recombination signal binding protein for immunoglobulin kappa J region)
- QKI (QKI, KH domain containing RNA binding)
- RPL19 (ribosomal protein L19)
- TRA2A (transformer 2 alpha homolog)
- HIVEP2 (HIVEP zinc finger 2)
- RPLP1 (ribosomal protein lateral stalk subunit P1)
- HIP1 (huntingtin interacting protein 1)
- TSC22D2 (TSC22 domain family member 2)
- MARCHF6 (membrane associated ring-CH-type finger 6)
- TNKS (tankyrase)
- ESYT2 (extended synaptotagmin 2)
- SLC16A1 (solute carrier family 16 member 1)
- CALR (calreticulin)
- YWHAQ (tyrosine 3-monooxygenase/tryptophan 5-monooxygenase activation protein theta)
- CALM1 (calmodulin 1)
- RPL30 (ribosomal protein L30)
- SEC22A (SEC22 homolog A, vesicle trafficking protein)
- DYRK1A (dual specificity tyrosine phosphorylation regulated kinase 1A)
- NKTR (natural killer cell triggering receptor)
- PRRC1 (proline rich coiled-coil 1)
- FAM13B (family with sequence similarity 13 member B)
- B2M (beta-2-microglobulin)
- KIF1B (kinesin family member 1B)
- NAV2 (neuron navigator 2)
- RSRP1 (arginine and serine rich protein 1)
- RHEB (Ras homolog, mTORC1 binding)
- ERO1A (endoplasmic reticulum oxidoreductase 1 alpha)
- TMSB4X (thymosin beta 4 X-linked)
- SLC25A37 (solute carrier family 25 member 37)
- ELP2 (elongator acetyltransferase complex subunit 2)

Decreased expression (100):
IGFBP3 FN1 COL1A1 CDH13 COL1A2 TGFBI COL6A3 GAPDH TIMP3 PLOD2 VEGFA NDRG1 NKAIN3 PSD3 FBN1 DPYD P4HB COL5A1 F3 GLIS3 TRPS1 VCAN SEMA5A ADAMTS6 SERPINE1
DCBLD2 SPARC TMSB10 ACTG1 ZBTB20 ASPH TMEM158 GBE1 CALD1 COL6A1 PDE4D CLMP MAP1B PDE3A NRP1 POTEF FOXP1 HLA-B ITPR1 SLC38A2 IL6 ADAM12 COL6A2 PDIA3 NAV1
GOLGB1 SORBS2 COL7A1 ZFPM2 EGR1 ABI3BP CNTN5 NALF1 SLC24A3 BNC2 ARL4C MAML2 LAMC1 PLOD1 IMMP2L ABCA1 PHLDA1 TPM4 TENM3 CCDC80 CTSB ITPR2 FTH1 EIF4G3 HLA-A
CUX1 EGFR COL8A1 HMCN1 LTBP1 OSMR LRRFIP1 PTPRG SETBP1 ASAP1 PRKCA AFF3 VCL MAGI2 PPIB SOX4 RND3 SRGAP1 LY6E ENO2 PLCB1 NREP LOX C1R CD99
